Organism: Homo sapiens
Source: Enrichr library LINCS L1000 Chem Pert
Set type: genes differentially expressed after treatment with a drug or compound
Resource: https://clue.io/

Up-regulated or higher (77):
DENR, RELB, BABAM2, TJP1, SYNGR3, RECK, SMC1A, DCTN5, CASKIN2, ISYNA1, NCAPD2, SFRP1, F3, CGREF1, ZW10, MBNL2, CCND2, ITGB3BP, CEP104, ALPK1, ALDH9A1, NBR1, BOP1, NTRK2, ENTREP3,
IGHM, GAPDH, KHDRBS1, LOXL1, CD209, DBI, MELK, HADHA, POLG2, CA14, CNTLN, PTK2B, BNC2, IPO9, BCKDHB, PPP2R5C, ZNF468, APOOL, ERLIN1, ASCL1, BTD, CD6, AKAP8L, TMEM258, ITGA2,
AKR1A1, PPP2R5B, MARS1, MEIS3P1, CTSL, HSPH1, COL11A2, ATP6V1D, IFNAR1, GRIK1, DDB1, CAPN10, AKIRIN2-AS1, PKP3, GPRASP3, AURKA, TFDP2, LOX, DNMT1, ATP1B1, CTNNAL1, CDHR1, AHCYL2, CNTNAP2, EHMT1,
CHAC1, JPT2

Down-regulated or lower (67):
- ABHD2 (abhydrolase domain containing 2, acylglycerol lipase)
- ABHD5 (abhydrolase domain containing 5, lysophosphatidic acid acyltransferase)
- ADRA1A (adrenoceptor alpha 1A)
- AKR1C1 (aldo-keto reductase family 1 member C1)
- AOAH (acyloxyacyl hydrolase)
- APOC4 (apolipoprotein C4)
- ASGR2 (asialoglycoprotein receptor 2)
- ATP2C1 (ATPase secretory pathway Ca2+ transporting 1)
- ATXN10 (ataxin 10)
- BLOC1S1 (biogenesis of lysosomal organelles complex 1 subunit 1)
- BNIP3 (BCL2 interacting protein 3)
- BRCA2 (BRCA2 DNA repair associated)
- CACNB1 (calcium voltage-gated channel auxiliary subunit beta 1)
- CAPN2 (calpain 2)
- CCDC170 (coiled-coil domain containing 170)
- CD59 (CD59 molecule (CD59 blood group))
- CD84 (CD84 molecule)
- CEMP1 (cementum protein 1)
- CENPS (centromere protein S)
- CEP290 (centrosomal protein 290)
- CLK4 (CDC like kinase 4)
- CPNE6 (copine 6)
- CSNK1G1 (casein kinase 1 gamma 1)
- CTRB2 (chymotrypsinogen B2)
- CYP3A43 (cytochrome P450 family 3 subfamily A member 43)
- DLD (dihydrolipoamide dehydrogenase)
- DLEC1 (DLEC1 cilia and flagella associated protein)
- DLX5 (distal-less homeobox 5)
- DNAH9 (dynein axonemal heavy chain 9)
- DPF2 (double PHD fingers 2)
- DPP6 (dipeptidyl peptidase like 6)
- DPT (dermatopontin)
- DYRK3 (dual specificity tyrosine phosphorylation regulated kinase 3)
- EGFR (epidermal growth factor receptor)
- EIF1 (eukaryotic translation initiation factor 1)
- FMO2 (flavin containing dimethylaniline monoxygenase 2)
- GNAT1 (G protein subunit alpha transducin 1)
- HESX1 (HESX homeobox 1)
- HOXA10 (homeobox A10)
- IGFBP6 (insulin like growth factor binding protein 6)
- IKBKB (inhibitor of nuclear factor kappa B kinase subunit beta)
- IKBKE (inhibitor of nuclear factor kappa B kinase subunit epsilon)
- KDSR (3-ketodihydrosphingosine reductase)
- LPGAT1 (lysophosphatidylglycerol acyltransferase 1)
- MMP2 (matrix metallopeptidase 2)
- MTFR1 (mitochondrial fission regulator 1)
- NET1 (neuroepithelial cell transforming 1)
- NOL3 (nucleolar protein 3)
- NOLC1 (nucleolar and coiled-body phosphoprotein 1)
- NQO2 (N-ribosyldihydronicotinamide:quinone dehydrogenase 2)
- NR5A2 (nuclear receptor subfamily 5 group A member 2)
- PAIP1 (poly(A) binding protein interacting protein 1)
- PEBP1 (phosphatidylethanolamine binding protein 1)
- PPP1R7 (protein phosphatase 1 regulatory subunit 7)
- PPP2R3C (protein phosphatase 2 regulatory subunit B''gamma)
- PRKACA (protein kinase cAMP-activated catalytic subunit alpha)
- RASGRF1 (Ras protein specific guanine nucleotide releasing factor 1)
- RNH1 (ribonuclease/angiogenin inhibitor 1)
- SLC29A1 (solute carrier family 29 member 1 (Augustine blood group))
- SPEN (spen family transcriptional repressor)
- ST3GAL5 (ST3 beta-galactoside alpha-2,3-sialyltransferase 5)
- ST6GAL1 (ST6 beta-galactoside alpha-2,6-sialyltransferase 1)
- TNFRSF21 (TNF receptor superfamily member 21)
- UBE3C (ubiquitin protein ligase E3C)
- URI1 (URI1 prefoldin like chaperone)
- UTP25 (UTP25 small subunit processome component)
- VIPAS39 (VPS33B interacting protein, apical-basolateral polarity regulator, spe-39 homolog)

Gene list: CPC006 WSUDLCL2 6H-BRD-K68548958-20.0
